# MYC KD HUMAN GSE54872 CREEDSID GENE 1308 UP

Organism: Homo sapiens
Source: ChEA3 benchmark signatures
Content: genes that go up after a single transcription factor is knocked out, knocked down or overexpressed (GEO study)

Genes (300):
SLC5A8, CCDC140, RASSF9, TSPAN31, IFFO1, ANKRD30BP3, TMSB15A, ZNF711, PIP5K1B, HOXD13, LRRTM4, DSCR8, FGF14-AS2, SLIT2-IT1, TMEM255A, GK, COLEC12, GTSF1, TWIST1, AICDA, PDPN, TPSAB1, CDH16, DHRS2, SHISAL2A,
HOGA1, RGS16, ZNF350, CCND2, MEF2C, KCTD8, TCAM1P, ENTHD1, DACH2, EBF3, SPATA16, ZCCHC12, IRS4, EMX2, EBF1, PDCL2, ABCD2, LSMEM2, BMP2, ETV1, HOXA9, SYNDIG1, PNMA8A, DACH1, ACTL8,
UNC5B, SPARC, S1PR1, FGF13, HOXA4, HSPA1A, CXCR4, SYCE1, EPB41L3, LPL, SETBP1, SALL3, FGF10, XCL1, AR, PNMT, KRTAP17-1, HOXB2, CD101, FOXG1, UTS2, MSS51, ZCCHC18, LINC01114, LARGE1,
PCDH7, PMAIP1, CDH11, ZNF521, SOBP, PLA2G7, GPM6B, ANO5, IGFBP7, MTMR10, C1QTNF5, AFF2, VSNL1, RAI2, KCNB2, GLI3, GPC3, TAC1, LETR1, CXCL13, HEY1, SCP2D1, MMP7, CBY2, KCNA3,
DYNLRB2, ZIC3, DRC2, CD79B, SHISA3, SLITRK5, SELENOP, GAP43, BHLHE41, PCSK5, PCSK1, LINC00529, ZNF649, ALDH3A1, CALB1, NWD2, SLIT2, TMEM45A, FLI1, GLYCAM1, IGFBP2, GLT8D2, TMEM229A, PM20D1, PCDH17,
HOXA11-AS, SPRR4, KEAP1, BST2, TRO, NEFL, EYA4, MLLT11, NTS, SNCA, TSLP, SLC2A3, CAND2, RFX6, PNCK, KIR2DL5A, ECEL1, NPTX1, TTTY3, SCIN, NUDT10, BAMBI, PLEK, CCDC89, MAGEA1,
FBXL21P, HKDC1, GPR22, CT45A1, PKNOX2, MAB21L1, ATF3, NXPH2, VENTX, SALL1, HNMT, CPO, TET1, SRMS, SLC16A14, PLA2G4A, ERICH5, ZFHX4-AS1, ADAMTS1, MAF, ZNF608, ITGA4, SELE, TBX18, HS6ST3,
KCNV1, TXLNB, SULF1, MGAT3, MIXL1, KCNJ8, PCDH8, ABCB1, RBMY2EP, AS3MT, HAGLROS, TRIM43, TSHZ3, FZD8, MARCKS, SLITRK3, KCNQ1OT1, TMEM100, ID4, NEUROG2, JAKMIP2, FOXF2, NLRP8, ALDH1A1, SLC6A15,
XIST, NR3C2, ADAM32, CDO1, FAT3, FLRT2, HOXD10, HS6ST2, FOXR1, PLXDC2, CDYL2, DLGAP1, GPR158, SAXO1, RASA3, SULF2, RAB39A, CCDC8, KRT222, TCF21, SLC2A14, SPON1, DSC3, ADGRL3, DOK6,
CCL7, FOXN3-AS2, SMIM10, HOXD4, ANO1, C1QL3, TBX1, SULT1C2, IL31, RARB, LINC00844, SPANXN3, TUSC1, GBX1, PCDH9, EPHA7, TMEM47, SP8, PTCHD1, TRIM3, CTTNBP2, NEXMIF, TMT1A, ROBO1, RGN,
PAGE2B, ALDH1L2, ADAMTS5, IL17B, MPP4, PTGFR, MKX, ISL1, OXGR1, NRXN3, PWWP3B, PROK2, LPAR6, EPHA5, NEFH, HS3ST3A1, DLX2, GUCY1A2, CDH2, RHBDL3, CAMKV, LIN28B, ZNF428, SLC27A6, BSN-DT,
EMX2OS, LRRC43, INHBB, BCL11A, FOXN4, GAS1, DAPL1, NOL4, BRINP3-DT, AUTS2, CFAP210, SCN2A, DCDC2, LINC00319, POU5F1P4, TMTC1, HOXC4, PCDH20, ITLN1, LINC00670, TRPS1, PMCH, LRP2, FAR2, PCDH10
